# TRICHLOROETHYLENE 6575 mouse GSE24278 sample 3322

Organism: Mus musculus
Source: Enrichr library Drug Perturbations from GEO
Set type: genes differentially expressed after treatment with a drug or compound
Resource: http://www.ncbi.nlm.nih.gov/geo/

Up-regulated or higher (301):
Arhgef39, Gale, Ube2u, Mttp, Slc25a20, Bbs1, Cfap210, Acot3, Usp13, Xlr3c, Ankrd37, Or4b12, Cenpi, Cdkn1a, Acsl1, BC048546, Prss56, Cyp4a31, Fkbp5, Ccnb1ip1, 4930588G05Rik, Slc25a30, Sgtb, Ucp3, Twist1,
BC043934, Gpr135, Arhgap32, Gm9909, Kntc1, Cd99, Pcdh8, Gm6498, Slc16a5, Csad, Ntf5, Pfkfb3, Il1rn, Acad11, Fam25a, Atp6v0a4, Rgs16, Lamb3, Pbx1, Aldh3a2, Kctd14, Mgll, Gadd45g, 3110039M20Rik, Nt5e,
Ipcef1, 9330159M07Rik, Fbp2, Cftr, LOC100049077, Cyp2a12, Art1, St8sia6, Kif17, Aqp2, Reep6, E430022E14Rik, Slc22a29, Lgals4, 9530006C21Rik, Acaa1b, Slc5a7, Mypn, Xirp2, Lonp2, Or14j6, Hells, Cpt1b, Xlr4b, Cyp4a14,
Hoxc9, Tff3, Rsph4a, Pabpc1, 4833414E09Rik, Cdh6, Hsdl2, A130019P10Rik, Tmem63b, Krt23, 5830407P18Rik, Gjb6, Stx19, Gm5069, Hamp, C730034F03Rik, Ntn4, Dcx, Zfp39, Pygo1, Ctse, Scd1, Crat, 5830469G19Rik, Serpina7,
Slc35d1, Zfp57, Tbx15, Mmp16, Lgals6, Defa23, Abcb1b, Hepacam2, Socs2, Anks6, Sod3, Dhrs4, Myc, Rapsn, Trav6d-6, E330037M01Rik, Gdf15, Depp1, Rab30, Cideb, Acaa2, Tox, 9630019E01Rik, Mesp1, Syt10,
Decr1, Lamb1, Atp5f1d, 1810009N02Rik, Cyp4a12b, Eif4ebp3, Stc1, Ripk2, Entpd5, Akr1c18, Spred2, Pcdh7, Thumpd1, Or2b2, Brca1, Abhd6, 4930488L21Rik, Gm5797, Speer4d, E2f7, Cldn13, D18ERTD232E, Acot4, Radx, Glrb,
Acot1, Spc25, Pzp2, Dlx5, Gpam, AI662501, LOC102640148, Fgf21, Kif27, Serpina4-ps1, 6720462K09Rik, 2310001K24Rik, Gm5589, Acsf2, Pgrmc2, Cltrn, Eci1, 1700066C05Rik, Mastl, Adamts4, Ces1g, Gdap5, Klhl31, Evx2, Dipk2a,
9530029O12Rik, Mcub, Tnfsf13b, A1cf, Esm1, Fmnl1, BC027072, Hadha, Serinc2, 4633401B06Rik, 2310067E19Rik, Igkv4-91, Igkv8-16, Slc16a13, Saa2, Slc9b2, Rpl11, Cldn2, Acnat2, Gadd45a, Acox1, Sema3c, Acacb, Alpk3, Casq1,
H2-Q10, Islr2, Txnip, 1700123K08Rik, Lrfn5, Blvrb, Vnn1, Lgals9, Kif20b, Cwh43, 2200002D01Rik, Hmga2, Acaa1a, Rad51b, Zbtb8b, Ifi27l2b, Or6c68, 2510022D24Rik, Klra9, Ston1, Ech1, C230096K16Rik, Cda, Creg1, Mei1,
Acot8, Ephx1, Plekhn1, Mogat1, 1700018B24Rik, Dio3, Sema5b, Ahsa2, Cyp2a22, Dnai1, Or5k8, 6030499A19RIK, Fxyd7, Sp140l1, Lrrc39, Slc27a2, Gpr62, Atp2b3, Pnpla3, Lgi4, Dct, Defb1, 3021401N23Rik, Fabp5, Hnrnpa2b1,
Ryr2, Phaf1, Rnf186, Alas1, Epgn, Actn2, Spon2, Cish, Ndufs7, Tcstv3, Pla2g6, Utp14b, Abcg3, Pcsk4, Hsd17b11, Myot, Lrrc7, Acadl, Cd36, 4933430I17Rik, Gm16499, Gm2381, Kbtbd11, Cyp4a10, Tgm1,
Tmem269, Chdh, Snrnp25, Phlda1, Ndc80, C230094B09Rik, Esrp1, Plin5, D10Bwg1070e, Or51v14, 6720475J19Rik, Slc6a4, Plaat5, Oplah, Rlbp1, 4930535E02Rik, Fitm1, Lta, Cuzd1, Pctp, Slc22a21, E130009G09RIK, Nek2, Chrna2, Grem2,
Clcnkb

Down-regulated or lower (299):
Rp2 Fgl2 Or2at1 Gsto2 Xk Lcn12 Aph1b Casp12 Kcnk5 Uggt2 Myf6 H1f3 Vmn1r-ps103 Acr Yod1 Or3a4 Mpv17l Stpg4 Vmn1r227 Chrna10 Or2y14 Lrp8os1 Tat Sis Wnt2
2210418O10Rik Yap1 Or4f14b Oasl2 Mafb Fanci Klhl38 Adgrf3 Wdr47 Wfdc18 3110045C21Rik Aph1c Or10h28 Mc1r Lrrc8e Prss27 Slc7a15 Igfbp1 E030003E18Rik Or8b12i Usp18 Lrrn1 Banf2 Adgrl4 BC048403
Sox15 Capn8 C530036F05Rik 2810403D21Rik Pot1b Myog Slc28a3 Ggh Rasgef1b Tiam1 Rab38 Rtp4 4933416I08Rik Hacd4 Ftx Filip1 Isg15 Cfhr4 Zc4h2 AW495222 Smc1b Gpr50 Defb19 Or10h1b Bcl2a1b
Spn-ps Cmklr1 Vmn2r30 Slc46a3 Jaml 2310081J21Rik Thbd BC024139 Ccl2 Spef1l Serpina12 Gpr137c Rnase10 Sult1e1 Trav5-4 Cabyr Dnaaf6 1700010L04Rik Clec7a 4930579F01Rik Or8g2 Vmn2r58 Zfp948 Pcyox1l Jun
Scn2a BC023105 Calhm6 Zscan2 Zfp800 Cyp2c65 Ms4a6d Or14j1 Or4d2b Or8s2 Slc68a2 AI182371 Drgx Srms Foxo4 AY761185 Gnpda2 Tmem126b 6430550D23Rik Derl3 Or2a54 Galnt13 Ctss Rgs18 4930591A17Rik
Pias3 Scd3 Cxcl10 Klf17 Grin3b Or5w18 Avpr1a Ca8 Frs3 Pde6h Mc4r Fndc1 Lrp12 4930519P11Rik Fos Gbp6 Zfp612 Hnf4g 1700028E10Rik Hbq1b Klk9 9330121J05Rik Zfp637 Lrtm1 Crybg2
Hspa1a Ccn1 Sult1c2 Bcl9l Ms4a4b Apol10a Rnf148 Flt3 LOC100502592 Vmn1r237 Yy2 Hsbp1l1 Srd5a2 Ms4a6b Kcnmb4 Chic1 5530601H04Rik Liat1 Sqle 9030625N01Rik Jagn1 Cd6 LOC102635020 Fabp7 Sult1b1
Pank3 Aph1a Tlr4 St3gal3 Tmprss7 Ubxn7 Or51g2 Mpped1 Sox14 Arl6 Sdf2l1 Gask1a Retreg1 Slc25a25 Slco1a4 Syngr4 Pate5 Casp3 Chrng Atp12a Gpm6b Or6z1 Cd209b Arhgap6 Tff1
C9 Hspa1b Mycn Oas1f Crybb3 Gm5577 Egr2 Omp Mrgprg Casp14 Irs4 Usp43 Noct Cyp3a16 Armcx6 Odf4 Pdcd10 Gadd45b Scgb1c1 Hsd3b2 Arl6ip5 Ahr Acd Sgk1 Smad7
Ccnj Nat8 Or5a1 Neurl3 Mrgpre Ift74 Cth Or5m5 Dsg1b Tmem14a Sptssa C87414 Or2aa1 Rnf225 Antxrl Rgs1 Ccdc162 Tmprss4 Idi1 BC006965 Dbpht2 Pak6 Nkx6-1 Cyp39a1 Gmds
Axin2 Cidea Ifit1 Hao2 Rnf180 Ihh Tmem140 Tube1 Slc10a6 Gm14295 Thsd7a Pcdha6 Ntsr1 Prrg4 Hmgcs1 Cyp46a1 Msmo1 Selp Cpa3 Sult1d1 Trim7 Slc6a14 Trim12c 9530039L23Rik Srgn
Tlr6 Notumos Nkd1 Gnat2 Setdb2 Or56a4 Ehbp1 Fnd3c2 Adgre1 Pira2 Tmprss3 Or52ae7 Shroom4 Cyp51 Ctla2a Or14j3 Gltd3 Chst5 Ccr5 9530076L18 Mup6 Crhbp Cav2 Adgrf1

Study: GSE24278
